Set: LJP007 PC3 24H-SB-216763-10
Species: Homo sapiens
Database: Enrichr library LINCS L1000 Chem Pert
Set type: genes differentially expressed after treatment with a drug or compound
Resource: https://clue.io/

Up-regulated or higher (47):
- AKR1C3 (aldo-keto reductase family 1 member C3)
- AMDHD2 (amidohydrolase domain containing 2)
- ASS1 (argininosuccinate synthase 1)
- CALB1 (calbindin 1)
- CFB (complement factor B)
- COL1A1 (collagen type I alpha 1 chain)
- CSTA (cystatin A)
- CYP1B1 (cytochrome P450 family 1 subfamily B member 1)
- DCLK1 (doublecortin like kinase 1)
- DDIT4 (DNA damage inducible transcript 4)
- DNAJC12 (DnaJ heat shock protein family (Hsp40) member C12)
- DST (dystonin)
- FOXC1 (forkhead box C1)
- FTH1 (ferritin heavy chain 1)
- GBP1 (guanylate binding protein 1)
- GRIA2 (glutamate ionotropic receptor AMPA type subunit 2)
- IFI27 (interferon alpha inducible protein 27)
- KDELR2 (KDEL endoplasmic reticulum protein retention receptor 2)
- KRT14 (keratin 14)
- KRT17 (keratin 17)
- LPCAT1 (lysophosphatidylcholine acyltransferase 1)
- MAGED2 (MAGE family member D2)
- MAN1A1 (mannosidase alpha class 1A member 1)
- MAN2B1 (mannosidase alpha class 2B member 1)
- MARCKS (myristoylated alanine rich protein kinase C substrate)
- MMP7 (matrix metallopeptidase 7)
- MUC1 (mucin 1, cell surface associated)
- NTRK2 (neurotrophic receptor tyrosine kinase 2)
- NUPR1 (nuclear protein 1, transcriptional regulator)
- PCP4 (Purkinje cell protein 4)
- PLAU (plasminogen activator, urokinase)
- QPCT (glutaminyl-peptide cyclotransferase)
- QPRT (quinolinate phosphoribosyltransferase)
- RPS4Y1 (ribosomal protein S4 Y-linked 1)
- S100A2 (S100 calcium binding protein A2)
- SAT1 (spermidine/spermine N1-acetyltransferase 1)
- SFN (stratifin)
- SLC39A8 (solute carrier family 39 member 8)
- SLC7A11 (solute carrier family 7 member 11)
- SLPI (secretory leukocyte peptidase inhibitor)
- SNAI2 (snail family transcriptional repressor 2)
- SOX4 (SRY-box transcription factor 4)
- SPATS2L (spermatogenesis associated serine rich 2 like)
- STMN2 (stathmin 2)
- SUB1 (SUB1 regulator of transcription)
- TNFAIP2 (TNF alpha induced protein 2)
- TTC3 (tetratricopeptide repeat domain 3)

Down-regulated or lower (40):
CD200, CD52, YME1L1, FHL1, EFEMP1, RAD21, DLC1, HMGB2, PRKAR2B, DUSP22, HOXC6, CAV1, JMJD6, CEACAM6, CBFB, CCND2, DUSP4, SCGB1D2, IGFBP7, ALDH1A3, KRT4, ADRB2, PDGFRA, GPX3, HLA-DPB1,
PROM1, CRISP3, ME2, ID4, IGFBP3, CDC20, CRELD2, SLC24A3, MYB, SYNM, SCGB2A2, MAFF, PRKAR1A, CAB39, JAM3
